Organism: Homo sapiens
Source: Enrichr library RNAseq Automatic GEO Signatures Human
Set type: genes differentially expressed between conditions of a GEO RNA-seq study

Up-regulated or higher (250):
ADAMTS19, SMIM14, C21orf58, YARS1, KHDC4, MICAL1, APBB3, COL7A1, BLVRB, PLCB4, ZNF302, SPDEF, ELP3, PCK2, CTDSP1, RBM5, WASH5P, CBX4, NECTIN3, CTSF, AGR3, EVL, P4HTM, ZNF736, HS3ST3B1,
ASNS, CCDC183, CHKB, KLK11, GALNT4, AGR2, CORO1A, AHSA2P, SLC27A3, LRRFIP2, TP73, KIFC2, CD9, YPEL3, OPLAH, CDK10, KITLG, LIME1, DCLK1, DNPEP, CDH12, ZNF276, NTN1, ID4, KLHL4,
CITED2, FZD8, NRBP2, CCDC159, SLC24A3, CDC50A, MAN1A1, ZNF525, PKD1P6, OXCT1, PPM1L, SMAD6, CEBPG, ECH1, ODC1, MYO15B, BMP5, ZNF33B, CES4A, ABCC5, SGK1, MAN2C1, GFRA1, BRINP2, MARS1,
PODXL2, PDE3B, NR2F2, RPP25, TMEM26, PABPC4L, SLC16A14, CAMK2N1, FAM120AOS, ZSWIM5, VLDLR, EPHA6, SF3A2, MATCAP1, RAB30, TLE1, C6orf141, NBL1, PCDH10, KIT, ROBO1, MEIS1, SELENBP1, ATG16L2, RAMP3,
ATP11B, ACSS1, BRINP3, DLL1, MXD3, RLN2, SPIRE2, VAV3, GGA2, B3GNT5, ARFRP1, UAP1L1, CMBL, MVP, FLRT3, IDUA, GTPBP2, CREB3L4, CD55, SLITRK6, SLFN5, SYTL4, ELOVL2, EME2, SYTL1,
TRIB3, P2RX2, COQ4, CLUHP3, TEX14, ERGIC1, COL11A2, HEMK1, NPDC1, ATP8B1, TFF3, ANAPC2, TMC4, MAMDC4, RNASET2, PLEKHH2, DGKE, PTPRG, GOLGA2P7, HEY2, AMH, NPIPA1, MZF1, BEST1, FZD4,
SPPL2B, SHH, LRATD2, FAAH, PKD1, AJM1, ATP1B1, KLF2, GPATCH2, THRB, BMP7, CHAC1, CCDC78, CA2, ACADVL, COBL, AC024560.3, CROCC, WSB1, SYBU, FBRS, STARD10, TMTC1, PCDH7, MAPK8IP3,
NQO1, RSRP1, PPM1K, CPT1A, NCAM2, NCKAP5, IL1R1, CCDC142, CLK1, SNED1, SH3GLB2, DDIT3, SNRNP70, LENG8, ADM2, IGFBP2, PHLDA1, UST, SOCS2, SLC4A10, GBE1, PRPF3, SULF1, MARCKS, CCNL2,
NADSYN1, CEBPB, ATP8B2, ATP2C2, PPDPF, SLC3A2, ADCY1, MTURN, POMT1, NOXA1, OSBPL7, CYTH2, ATAD3B, LARGE1, ROGDI, CRY2, ATP8A1, CHTF18, TAF1C, LONP1, ZNF850, PLD1, SASH1, SULT1A3, TEPSIN,
GNA14, TENT5A, RUSF1, GDPD3, HS3ST3A1, ERBB4, ZNF701, YBX2, ZNF83, POLM, INO80E, TXNIP, ARRDC1, B3GALNT1, TSC22D3, SIM1, RCCD1, SLC35C1, SOX2, WDR90, CBS, ID2, CREBZF, ATXN1, MEGF6

Down-regulated or lower (250):
ABAT ABCC1 ABHD2 ABLIM1 AC013461.1 ACKR3 ACSL1 ADGRF4 ADIPOR2 AFAP1L2 AGO2 AIDA AK4 AMER2 ANXA8 ANXA8L1 ANXA9 APBB2 APOD AQP3 AREG ARHGAP29 ARHGAP36 ARHGAP5 ARPC2
ARRB1 ASAP1 ATP2B4 ATP8A2 B4GALT1 BAG3 BASP1 BATF BCL2 BDKRB2 BMERB1 BMPR2 BRWD3 BTC C14orf132 C1QTNF6 CA12 CADM1 CALCR CAPN2 CASK CAV1 CCDC6 CCDC88C CCND1
CD109 CD36 CD59 CDV3 CELSR2 CHD7 COL5A2 CRABP1 CROT CYP24A1 DCDC2 DHX32 DIAPH1 DMKN DNMBP DSC2 DSG2 DUSP5 EDN1 EGR3 EPAS1 EPHA4 EYA2 FAM234B FAT1
FGD3 FHL2 FN1 FOXC1 FRA10AC1 FRK FUT8 G6PD GALNT6 GAN GASK1B GCOM1 GEM GLRA3 GPR158 GPR87 GSTM3 H1-3 H2AC18 HECW2 HEG1 HELLS HIPK2 HLA-C HMGA1
HNMT HSP90AA1 HSP90AB1 HSPB8 IARS2 IFI27 IFI6 IGFBP5 IGSF1 IL20 INAVA INPP4B IRF9 ITGA5 ITGB5 JAK1 KIAA1217 KLK6 KRT16 KRT6A KRT7 KRT80 KRT81 KSR1 KTN1
KYNU LAPTM4A LDHA LDLRAD4 LGALS3BP LGR4 LMCD1 LOXL4 MAP3K1 MBD2 MBNL2 MEGF9 MGP MKI67 MME MPZL2 MSI2 MSMB MUC16 MYC MYEOV NAV2 NDRG4 NECTIN1 NHS
NPNT NPY1R NRP1 OAS3 OSBPL10 PABPC1 PACS1 PALLD PAM PAPOLA PARP1 PARP14 PARP8 PARP9 PDCD4 PDLIM1 PDZK1 PFN2 PGCKA1 PHLDB2 PKM PLK2 PLOD2 PLXNA2 PPM1G
PPP2R5E PRLR PROCR PRSS23 PTGER4 PTPN12 PTPRE RAB31 RAI14 RAPGEFL1 RAPH1 RASGRP1 RBMS1 RDX RFX7 RHOBTB3 RIGI RIMS4 RP11-466H18.1 RPLP1 RPS2P5 RPS3 RPS6KA3 RUNX1 S100A10
S100A11 S100A16 S1PR3 SAMD9 SCCPDH SCIN SEC14L1 SEC23A SEMA5A SERPINA1 SERPINA3 SERPINA5 SFXN3 SH3BGRL SHB SHISA2 SIDT1 SLC39A10 SMAD3 SMIM30 SON SPTBN1 SRGAP1 SRRM2 ST3GAL1
SUSD4 SYT10 SYT12 SYTL5 TACC1 TANC2 TBL1XR1 TDRD1 TENM3 TFPI TGFB1 TINCR TMEM229B TMEM40 TMEM94 TMPRSS4 TNFRSF11B TRAM1 TTLL5 TXNRD1 UBL3 WWP1 ZFP36L2 ZNF462 ZNF488

Set: Krab Zfp568 Trim28-Mediated Abnormal GSE146769 3
Study: GSE146769
